# Prominent multisystem movement ataxia complex, PMC5324265 (Table2)

Organism: Homo sapiens
Source: Enrichr library Table Mining of CRISPR Studies
Set type: hits from tables of published CRISPR screens

Genes (19):
AFG3L2, COX20, CYP7B1, DARS2, FLVCR1, GBA2, ITPR1, KIF1C, LAMA1, MTTP, NPC1, NPC2, PHYH, PLA2G6, PMM2, PNPLA6, SPG11, SPG7, SPTBN2

Study: PMC5324265
